Gene list: LJP006 HME1 24H-mitoxantrone-0.37
Species: Homo sapiens
Database: Enrichr library LINCS L1000 Chem Pert
Set type: genes differentially expressed after treatment with a drug or compound
Resource: https://clue.io/

Up-regulated or higher (71):
ABHD4 ACADM ACKR3 ARL4C ATF3 ATF5 BCL11A BHLHE41 BLNK BTG2 CADM1 CCNE2 CD55 CDC25A CDKN1A CLGN CLU CPM CRYAB CXCL14 DACH1 DRC9 E2F2 GADD45A GATM
GCH1 GPNMB GSTM3 HDAC9 HERC5 HLA-DQA1 HLA-DRB1 ID3 ID4 IFI27 IGFBP3 IL13RA2 IL1B IRF1 KCNJ2 KLF4 MAF MAGEA3 MAP7 MATN2 MEF2C MMP1 NDRG1 NR4A2 PIP4K2C
PIP5K1B PLAGL1 PMAIP1 PROM1 PTGER4 PTP4A1 RBM34 RNASET2 SGK1 SLC30A1 SOX4 STAT1 TCIM THBD TNFSF10 TOB1 TOX TPBG TWIST1 UCP2 WDR45

Down-regulated or lower (46):
PYCR1, KIF20A, GDI2, RGS10, ITGA6, NR3C1, FASN, KRT15, RNASE2, PLK1, ZC3H13, PIK3R1, EPRS1, PHLDA1, LDLR, XBP1, NREP, AZGP1, ENO1, ACTN1, TSPAN4, IGFBP2, RAC2, BAG3, NME4,
ASNS, SMAD1, HMGA2, STEAP1, ECD, TGFBR2, DLGAP5, SCD, MAP4K4, CDCA3, CENPF, TUBB, ARL6IP5, FDFT1, PDLIM2, ERLIN1, CYTL1, COL5A1, DDIT4, INSIG1, PPBP
